Organism: Homo sapiens
Source: Enrichr library Sciplex Drug Perturbation Signatures 2025
Set type: genes differentially expressed after treatment with a drug or compound
Resource: https://jaspar.elixir.no/

Up-regulated or higher (500):
ABCF2 ABHD11 ABTB2 ACOT7 ACTG1 ACTN1 ACTN4 ADISSP AFF4 AHI1 AKAP13 AKR1A1 ALDH3A2 ALG13 AMIGO2 AMZ1 ANKRD12 ANKS1B ANP32B ANXA2 AOPEP AP2M1 APRT ARHGAP29 ARHGAP5
ARID1A ARID2 ARID5B ARSD ARSG ARTN ASAP1 ATAD2 ATP2A3 ATP5F1E ATXN7 AXIN1 BBX BCAS1 BCAS2 BCL2 BCL2L1 BMPR1A BRIP1 BTN3A3 BUB3 BZW2 CACNG4 CALM1 CALR
CAND1 CANX CASK CCAR1 CCDC6 CCN5 CCT3 CCT4 CD109 CDR2 CELSR2 CEMIP2 CENPB CERS6 CLASP2 CLIP1 CLSTN1 CMSS1 CMYA5 CNNM2 CNNM4 CNOT6 COBLL1 COG7 COPG1
COX5B COX6A1 COX7A2 COX8A CPA6 CREB1 CSDE1 CTDSPL2 CTNND2 CTSB CUX1 CXXC5 CYB561 CYRIB DCAF6 DCTN1 DCTN4 DDX46 DDX5 DDX50 DDX6 DLG1 DLG5 DMGDH DMXL1
DPH6 DSCAM DSG2 DSPP DST DTNB ECPAS EEF1A1 EEF1D EEF2 EEIG1 EGR3 EIF3A EIF4G1 EIF4G3 ELK4 ENO1 ENOX2 ENSA EP400 EPC1 EPCAM EPS15L1 ERC1 ERC2
ETF1 ETFA EXT1 FAM20B FBXW5 FGF12 FKBP5 FN1 FOXK1 FOXP1 FREM2 FRS2 FTH1 FUBP3 GAN GGA2 GIGYF2 GINM1 GLRA3 GMPS GNAI2 GNB1 GOLGA4 GOLGB1 GPBP1
GPD2 GRID1 GSE1 GSK3B GTF2H3 H1-10 H2AX H3-3B HEATR6 HECTD1 HIBADH HIF1A HIPK2 HLCS HMGN1 HNRNPAB HNRNPC HNRNPU HS3ST3A1 HSP90AA1 HSP90AB1 HSPD1 IER2 IFI27 IFI6
IFITM3 INPP5K INSIG1 IQCN IRF2BP2 IRS1 IRS2 IRX3 ITGB5 ITPK1 JAK1 KARS1 KAT6B KCMF1 KCNK1 KDELR1 KDM5A KIAA0513 KRR1 KRT80 KTN1 LAPTM4A LDB2 LDOC1 LOC102724023
LOC112694756 LRIF1 LRP1B LRP6 LRP8 LRPAP1 LRRC58 LY6E LYPD6B MAGI3 MAP3K1 MAP7 MAPKAP1 MAPKAPK2 MARCHF3 MARCHF7 MAST4 MBOAT7 MDM2 MECOM MED13 MED13L MELK METTL2A MGA
MMP16 MRPL13 MRTFB MSI2 MTDH MTIF2 MTSS1 MXI1 MYH9 MYL6 MYO5B NAALADL2 NAV1 NCKAP5 NCOA3 NDUFA10 NEBL NECAB1 NEO1 NFIB NHERF1 NHP2 NIPBL NLN NOTCH3
NPLOC4 NR2F2 NR4A3 NRP1 NSD1 NUCB2 NUP153 OGA OTUD7B PABPC1 PAK4 PAPSS1 PAPSS2 PARP4 PAWR PBX1 PCBD2 PCED1B PCLAF PCM1 PCNX1 PDCD4 PDCD6IP PDIA6 PDXK
PFKP PFN1 PHTF1 PITPNC1 PKM PKN2 PLCB1 PLXNA4 PLXND1 POM121 POTEF POU2F1 PPIA PPIB PPP1R7 PPP2R5E PPP6C PRKAR2A PRKCH PRKDC PRLR PROC PSMC5 PSMD11 PSMD12
PSMD2 PSMD6 PSME1 PSME4 PSPC1 PTBP3 PTMA PTPN11 PTPRF PTPRK PTTG1IP PYGB QRICH1 RAB10 RAB11FIP1 RAB27B RABGAP1L RABL6 RAD23A RAD23B RAN RAP1B RBBP8 RBFOX2 RBM3
REEP5 REPS1 REV3L RFX7 RHOBTB3 RMI1 RNASE1 RNF216 RNFT1 ROBO1 RPL10A RPL12 RPL13A RPL14 RPL15 RPL18A RPL29 RPL30 RPL31 RPL32 RPL35 RPL35A RPL37A RPL38 RPL5
RPL6 RPL8 RPLP0 RPLP1 RPS11 RPS12 RPS14 RPS16 RPS17 RPS18 RPS2 RPS21 RPS23 RPS24 RPS27 RPS27A RPS29 RPS3 RPS4X RPS6 RPS7 RPS9 RPSA RRBP1 RRP1B
RSL1D1 RSRC1 RYBP S100A10 SACK1B SAMD1 SATB2 SCFD2 SDK1 SECISBP2 SEMA3C SERINC5 SERPINA3 SET SETD7 SEZ6L2 SGCG SGMS1 SH3BP5 SH3GLB2 SHISA9 SIN3A SKAP2 SKIL SLC1A5
SLC25A21 SLC25A5 SLC35D4 SLC38A1 SLC39A6 SLC43A2 SLC7A2 SLC9A7 SLU7 SMAD3 SMARCA4 SMARCC1 SPPL3 SPTLC2 SQSTM1 SRGAP1 SRPK2 SSR1 STAG2 STARD13 STX16 STXBP5 SULF2 SUPT6H SURF4
SUSD6 SYNCRIP SYNPO2 SYTL2 TAB2 TAF1 TAOK1 TATDN1 TBK1 TCF12 TFAP2A TFDP2 THBS1 THRAP3 TJP1 TM7SF2 TMEM131 TMEM167A TMEM50B TMEM9 TMPO TMSB10 TMTC2 TNPO3 TNRC18
TPM4 TPT1 TRAM1 TRAPPC10 TRIM37 TRIM56 TRPS1 TSC22D2 TSEN2 TSTD1 TXNIP TYSND1 UBE2E2 UBE2H UBE2V2 UBR4 UBR5 UNK USP33 USP34 USP9X VCL VDAC1 VPS13D VPS72
WAC WASL WDR43 WDSUB1 WWC1 WWP2 XYLT2 YARS1 YBX3 YWHAG YWHAZ YY1 ZBTB7A ZDHHC24 ZFP36L1 ZFP64 ZKSCAN1 ZMYM2 ZMYM5 ZNF217 ZNF33A ZNF43 ZNF91 ZNRF1 ZXDC

Down-regulated or lower (498):
AACS, ABAT, ABCA5, ABCC5, ACBD6, ACYP2, ADAM9, ADARB1, ADCY9, ADGRV1, ADIPOR2, ADNP, AEBP2, AFDN, AFF1, AGAP1, AGR2, AK1, AKAP10, ANAPC1, ANKLE2, ANKRD11, ANKRD17, ANKRD28, ANKS1A,
AP1G1, AP3B1, APOLD1, ARHGAP10, ARHGAP12, ARHGAP35, ARHGAP44, ARHGEF11, ARHGEF12, ARID4A, ARPC3, ARRB1, ASCC2, ASH1L, ASPM, ATAD2B, ATG5, ATOSA, ATP13A2, ATP2B1, ATP6V0E1, ATXN1, ATXN2, ATXN7L1, B3GAT3,
BACE1, BAG3, BAG6, BAZ1A, BCAP31, BCAS3, BCAS4, BICD1, BICRAL, BLTP2, BMP7, BPTF, BRD4, BTBD10, BTBD7, BTRC, C2CD3, CA4, CAB39, CADPS2, CAMKMT, CAMTA1, CAPN8, CBL, CC2D1A,
CCDC186, CCNK, CCSER1, CCT2, CDC42BPB, CDK19, CDK5RAP2, CDYL2, CELSR1, CFAP44, CHD4, CHD6, CHD9, CHPT1, CKAP5, CLASP1, CLTA, CLTC, CNOT4, COMT, COPE, CPPED1, CREB3L4, CRYBG1, CSNK1A1,
CSPP1, CSTF3, CTCF, CTNNA1, CTNNA3, CTNNBIP1, CTSD, CUEDC1, CUL5, CYP1B1, DAAM1, DBF4, DCAKD, DCPH1, DDAH1, DENND1A, DENR, DGCR2, DHDDS, DHRS7B, DLC1, DNA2, DNAAF9, DNAJC1, DNAJC16,
DNM2, DNMBP, DOCK7, DPP8, DPY19L4, DPY30, DYNC1LI2, ECD, ECHDC1, EDF1, EDRF1, EIF2AK1, EIF2B2, EIF3D, EML1, EMP2, ERBB4, ERG28, ERLIN1, ESPN, ESR1, ESRP1, EVI5, EVL, EWSR1,
EXOC5, EXOC6B, EYA3, EZH2, EZR, FAM13B, FAM222B, FANCC, FANCM, FBP1, FBXW4, FDFT1, FHIP2A, FLNB, FNBP1, FOXO1, FRMD5, FUT8, GATA3, GDNF, GFPT1, GFRA1, GIPC1, GIT1, GLYR1,
GNAI3, GNGT1, GOLGA2, GON4L, GOSR1, GPC6, GPRC5A, GREB1, GREB1L, GRHL2, GSPT1, GULP1, H2BC8, HADHA, HDAC8, HDLBP, HEATR5B, HECTD4, HELZ2, HERC1, HERC6, HIP1, HIPK1, HIVEP3, HSPA5,
IFT88, IGF1R, IGFBP5, IL17RA, ILF2, ILRUN, IMMP2L, INIP, INPP4B, ITCH, ITGB6, JAK2, JARID2, JMJD1C, KANSL1L, KANSL3, KATNBL1, KCNK6, KDM2A, KDSR, KLHL5, KMT2E, KMT5B, KRT18, KRT8,
KSR2, KYNU, LAMP2, LARP1B, LARP4B, LDLR, LDLRAD4, LIMS1, LLGL2, LMBR1, LNX1, LPCAT1, LRCH3, MACROD1, MACROD2, MAGED1, MALRD1, MAML3, MAN2B1, MAP3K2, MAP3K4, MAPK1, MAPK3, MARK3, MBNL2,
MBOAT2, MBTD1, MCCC1, MCCC2, MCL1, MCM3AP, MED12L, METTL15, MGAT5, MKI67, MLLT10, MLPH, MRPS25, MSL2, MTA3, MTCL2, MTMR3, MUC16, MVD, MYADM, MYBL1, MYCBP2, MYO18A, MYO1E, MYO6,
MYOF, NCOR1, NDUFC2, NF2, NFATC2IP, NHSL1, NMD3, NOVA1, NQO1, NR6A1, NRG3, NSD3, NSMCE2, NUDCD1, NUMA1, NUMB, NUP98, NXNL2, ODF2, OS9, P4HB, PACS1, PACS2, PAN3, PANK2,
PARD3, PARD6B, PCDH7, PCLO, PCNT, PDS5A, PDS5B, PEBP1, PERP, PHF2, PHIP, PHPT1, PIBF1, PICALM, PIEZO1, PKP4, PMEPA1, POLDIP3, PPM1B, PPM1G, PPM1H, PPM1L, PPP1R13B, PPP1R21, PPP2R5C,
PPP3CA, PPP3CC, PPP4R1, PPP6R2, PPP6R3, PRKAG1, PRKCA, PRKCI, PRKD2, PRKX, PROSER2, PRPF3, PRPF6, PSEN1, PSMD1, PSMF1, PTBP2, PTGES2, PTPN1, QKI, R3HDM2, RAB31, RAB3GAP2, RABEP2, RABGEF1,
RAD18, RAD51B, RAD9A, RALGAPA1, RALGPS2, RANBP9, RARS2, RB1CC1, RCC1, RDX, RERE, RFWD3, RGS6, RNF111, RNF149, RPAP2, RPL39, RPLP2, RPRD2, RREB1, RSF1, RSRP1, RTN4RL1, SCAMP2, SCUBE2,
SDHB, SEC11A, SEC63, SERGEF, SETD5, SHANK2, SIPA1L2, SIPA1L3, SKA2, SLAIN2, SLC12A2, SLC19A2, SLC24A3, SLC25A24, SLC25A36, SLC35F5, SLC39A9, SLC44A2, SLC7A1, SLF2, SMYD3, SNX29, SPIRE1, SPOP, SPTAN1,
SPTBN2, SPTSSB, SQLE, SREBF2, ST6GALNAC2, STAT1, STK17A, STK24, STK38, STRN3, STT3B, SUPT16H, SVIL, SYCP2, TAC4, TAF3, TANC2, TASOR2, TBC1D1, TBC1D12, TBL1XR1, TEAD3, TELO2, TET2, TET3,
TFF1, TGOLN2, THOC2, THSD4, TIAM1, TLK2, TMCC1, TMEM131L, TMEM178B, TMEM223, TMEM245, TMEM64, TNPO2, TRAPPC9, TRIM25, TRIM4, TRMT2B, TRRAP, TSGA10, TTC28, TULP4, TUT7, UACA, UBA2, UBAP2,
UBAP2L, UBE2E3, UBE2R2, UBE3C, UBE4B, UBR3, UBXN2A, UBXN4, UGDH, UHRF2, UIMC1, UNC45A, USO1, USP6NL, UVRAG, VAV2, VPS13A, VPS13B, VPS13C, VPS54, VRK3, VTI1A, WDR12, WDR33, WDR45,
WDR59, WWC2, WWOX, XBP1, XRCC6, YTHDF3, YWHAE, ZC3H14, ZFAND6, ZFC3H1, ZFHX3, ZIC1, ZNF12, ZNF124, ZNF148, ZNF207, ZNF429, ZNF609, ZNF627, ZNF638, ZNF786, ZNFX1, ZNRF3

Gene set: MCF7 RG108 1ΜM 24H
